# imatinib DB00619 mouse GSE51698 sample 2522

Organism: Mus musculus
Source: Enrichr library Drug Perturbations from GEO
Set type: genes differentially expressed after treatment with a drug or compound
Resource: http://www.ncbi.nlm.nih.gov/geo/

Up-regulated or higher (288):
Rgs2, Egr1, Pcbp1, Il10rb, Gabarap, Atp6v0e, Rps15, Serp1, Cd93, Sdc4, Ccl8, H2ac23, Itm2b, H3f3a, Dab2, Sdcbp, Ier5, Hebp1, Cd68, Cd48, Atf3, Cxcr4, Dusp1, Fcgr2b, St6gal1,
Rps12, Tm6sf1, Tlr2, Lst1, Lcp1, Adgre1, Rtn4, Ptgs2, Tsc22d3, Selenop, Rps26, Psenen, Srgn, Pilrb1, Man2b1, Pmaip1, Fos, Hsph1, Cybb, Id2, Rpl6, LOC100503055, Ccl6, Hpgd, Plbd1,
Ms4a6c, Mcl1, Mmp13, Wipf1, Tgfbr2, H3f5, H3f3b, Skap2, Il1b, Rpl4, Pld4, Cd83, Hnrnpul1, Lamp1, Rnf130, Rpl26, Rps2, Adamdec1, Junb, Crlf3, Kctd12, Pdia3, Slfn2, Rsrp1, Lyz1,
Arpc5, Ctsl, Cd302, Ctsc, Dennd5a, Sowahc, Sh3bgrl3, Rpl24, Ifi30, Cyp2a5, Gdi2, Cct5, Laptm4a, Lyn, Clta, Gm2a, Abcg1, Pla2g7, Fcgr1, Vsir, Rilpl2, Arl6ip5, Apoe, Gadd45b, Rpl7,
Rps25, Clec7a, Rpl15, Rps7, H2-M3, Hsp90aa1, Ftl1, Rap1b, Sash1, Fyb1, Fcgrt, Eif1, Rcbtb2, Cytip, Ctsh, Hspa1b, Rpl12, Tpp1, Pf4, Cxcl1, Slc11a1, Ctsz, Rps18-ps6, Ubc, Tmem176b,
Gm10335, Marcks, Tyrobp, Dmac1, Hfe, Rhob, Stk17b, Rpl18, Pnrc1, Gm12191, Hsp90ab1, Ncf2, Ctsb, Gm12508, Jdp2, Lgmn, Slc40a1, Litaf, Trim17, Saraf, Plxdc2, Rgs10, Cd300a, Rplp0, Lyz2,
Rpl34, Cebpb, Rpl10, Rps10, Rps11, P2ry6, Itgb2, Mrc1, Hspa1a, Rps17, Rpl11, H2-DMa, Itgb5, BC094435, 3930401B19Rik, Eef2, Ccl9, C1qc, Ctsa, Ier3, Nfe2l2, Otulinl, Rps3, Cltc, E430024C06RIK,
Asah1, Grn, Rpl19, Trf, Ccrl2, Rps16-ps2, Dusp6, Gm8225, Zfp36l2, Cadm1, Jund, Rnf149, Fcgr4, AF251705, Gbp3, Hexa, Zfp36l1, Dnajb1, Nr4a1, Cd84, Ftl2-ps, Zfp36, Atp6v0c, Efhd2, Clec4a2,
Snx3, Rbm7, Socs3, Lilrb4a, St8sia4, Btg2, Ifitm3, Klf6, Ccl4, Cxcl2, Cd14, Mdfic, Jun, Tmem51, Rpl8, Cd53, Nfkbiz, Rgs1, Rpl36, Clec1b, 1200015M12Rik, Fosb, Ehd4, Selenof, LOC100044627,
Ccl3, Gdf15, Cd52, Npc2, Npm1, Csf1r, Fcer1g, H2-DMb1, Cebpa, Ubl3, Hprt1, Eif3f, Vcam1, Ms4a7, Rack1, Aif1, Cd81, Akr1a1, Fcgr3, Sirpa, Igsf6, Pim1, Pabpc1, Rpl35, Bcl2a1d,
Crlf2, Tiparp, Abca1, Cox7a2l, Clk1, Gm10709, Naca, Cyba, Glul, Dnaja1, Clec4n, Arpc3, Rpl36al, Rpl36a, Gmfg, F13a1, Ptp4a2, Mbnl1, Abcg3, Igkv8-30, Ubb-ps, Cx3cr1, Mertk, Zfand5, Stab1, Arpc1b,
Hspa8, Dusp2, Cxcl9, Ms4a6b, Rpl23a, Rpl28, Nfkbia, Arl4c, Esd, Klf2, Nrros, Slc3a2

Down-regulated or lower (312):
Rps27a, Slc44a4, Tm9sf2, Mdh2, Atp5if1, Calml4, Tcl1b3, Ca1, Phlda1, Gm13363, Snrnp40, Gm5805, Ugt1a10, Atp5me, Saa3, Tspan1, Ddx17, Ndufa12, Glipr1, Hnrnpa3, Mpeg1, GM20253, Cyp2c55, Tspan8, Gm4076,
Eef1b2, Rbbp7, Gm9790, Cox17, Cox5b, Maoa, C1qbp, H2-Eb1, H2-Aa, Ugt2b34, Rps29, Cox6b1, Lgals3, Nme1, Ndufc2, Ivns1abp, Ugdh, Tma7, Sprr2a1, Prdx1, Qpct, Hexb, Sult1d1, Csnk1a1, Ndufc1,
Sec11c, Tmbim1, Cox4i1, Rbx1, Zg16, Ywhaz, C1qb, Gpr65, Ndufab1, Crip1, Cox5a, B4galnt2, Ceacam1, LOC100503721, Ces2c, Atp1b1, Cdc50b, Malat1, Ppp1cb, Abcb1a, Rpl14, Igh-VJ558, Nme2, Rps27rt, Gm7536,
Pof1b, Krt20, Fgl2, Tgfbi, Ctnna1, Cox7a2, Dck, H2bc4, Chchd10, Cox6a1, Prdx6, Ndufb9, Tmed2, Pgk1, Adam10, Tff3, Clec2d, Jpt1, Selenos, 1810065E05Rik, Rps8, Cdh17, Ethe1, Uqcrb, Tuba1b,
Serinc3, Fau, Vasp, Smim14, Gm19579, Dsg2, LOC433053, Hint1, Sem1, Krt18, Gja1, Uba52, Krt19, Tuba1a, H2-Q6, Mgst2, S100a10, Selenbp1, Hao2, Ndufv2, Klk1, Clint1, Atp5f1a, Ighm, Atp5mj,
Nudt4, Gstp1, Fam162a, Rpl31-ps17, Fbxw11, Pcolce, Hsd11b2, Rpn1, Guca2a, Atp5mk, Akr1c13, Serpine2, Ctbp2, Atp5pb, Tpt1, Fa2h, Rps15a, Gm13430, Sprr2a2, Twf2, Ifi27l2a, Sppl2a, LOC100505062, Gpx1, Syngr2,
Epcam, Ndufb8, Vdac3, Oaz1, Emp1, Cox6c, Actb, Atp5mc3, Gm16409, Lypla1, Rps27l, Ybx3, Gsto1, Rpl13a, Ndufv3, Cyc1, Actr3, Ldha, Gpx2, Krt8, Ero1a, Cdh1, Slamf9, Hadhb, Cd74,
Cdipt, Arpc2, Ndufa13, Tmem119, Mcm4, Pmepa1, Lgals4, Basp1, Mgst3, Tspan3, Rpl39, Hadh, Rad21, Actg1, Tent5c, Ighg1, Ndufb6, Atp5f1b, Bst2, Rpl35a, S100a6, Muc17, Hk2, F11r, Rpl17-ps9,
Ctss, Cyp2c65, Rps6-ps2, Fabp2, Sqor, Ndufs2, Cyp3a13, Morf4l2, Dmbt1, Ndufa1, Cycs, Plac8, Lasp1, Ndufa5, Gpr15lg, Tmem123, Ppp2r1a, Akr1c12, Dync1h1, Capza1, Ell2, Gm5526, Slc25a20, Chchd2, Akr1c14,
Rps24, Tgoln1, Ran, Taldo1, Gm10268, Eef1a1, Cystm1, Rpsa, Sult1b1, Spint2, Hsp90b1, Muc13, Vdac1, C1qa, Rpl37a, Eftud2, Sparc, Rpl38, Mdh1, Lypd8, Ca2, Gm3150, Col1a2, Tob1, Rps28,
Hmgn2-ps1, Pigr, Reg3b, H2-Q7, Slc16a1, Tstd1, Uqcrh, Rps20, Cmpk1, Atf4, Mt2, Ywhah, Gk, Gm2710, Psmb4, Ccnd1, Eif4g2, Ccl12, AY036118, Cct6a, Qdpr, B2m, Zbtb18, Septin7, Laptm5,
Dbi, Reg4, Txn1, Samm50, Mir682, Uqcrc2, Dsp, Blnk, Gsdmc, GM19420, Hmgn1, Prom1, Hspa5, Wsb1, Xist, Calm1, Sucla2, Atp5mf, Pebp1, Dstn, Map3k12, Ccni, 2510039O18Rik, Manf, Vapa,
Tmsb4x, Rnf128, Tmem45b, Cldn7, Ch25h, Tuba1c, Snx17, Spink4, Igkv6-23, Col3a1, Cst3, Phgr1

Study: GSE51698
